Organism: Homo sapiens
Source: Harmonizome dataset LINCS L1000 CMAP Signatures of Differentially Expressed Genes for Small Molecules
Set type: small molecule perturbation
Association: gene-small molecule associations by differential expression of gene following small molecule perturbation
Measurement: gene expression by L1000 assay

Increased expression (73):
PYCR1, SHMT2, PPIB, CD52, KRT13, ACP5, PDIA5, CBS, EPN2, 1060P11.3, ESR1, OLFM1, SLC39A8, RAMP1, E2F2, HNMT, GAA, CCL4, FKBP14, PSMB8, PCK2, TM4SF1, CD44, PHGDH, PTN,
DDAH1, INPP1, PRKACB, C1orf54, PHLDA2, PRKCA, PLAC8, SRGN, TIPARP, FKBP11, COL3A1, PSD3, SERPINA1, CPE, CRABP2, CCL2, BCHE, IFITM3, GSTM3, SLC35G2, SLC7A1, MAP1B, GRIA2, LGALS4, PPP1R3C,
CHST1, BEX1, WARS1, IMPDH2, MMP12, TDO2, TNPO1, SERP1, LRRFIP1, MTDH, S100A2, NUCB2, TFF1, AKR7A3, NCAM1, SLC7A11, ROBO1, FOSL1, SSR4, EIF2S1, FBP1, HSPA13, ASS1

Decreased expression (68):
SCD5 MAP7 TNFSF10 AQP3 CD36 KRT14 HILPDA SNRPB SPARC H2AX HES1 ERBB3 GGH LXN PLBD1 SCGB2A2 CEBPD ARG1 WDTC1 ABCC6 TCF4 SNAP25 CEACAM1 TCN1 CSTA
SCYL3 BNIP3L PEG10 DNM1L PCNA STX7 RABGAP1L HMOX1 CTSV ANGPT1 DEFA4 CKS1B TSPAN13 CEACAM8 FGFR3 CD24 IMPA2 GPX3 DEPP1 HOXC6 AKR1C1 ADD3 CCNG2 SLC27A2 GADD45B
CCND3 IGF1R PERP SLC2A3 ZMYND8 NEDD9 APOD ID4 MAOB AKR1C2 AEBP1 NDRG2 SCGB2A1 NDRG1 DYNLRB1 ADM AKR1C3 SRSF6

Gene set: BRD-K53959060_Indirubin-3-oxime_A549_24.0_h_10.0_um
